Gene set: LJP006 HA1E 24H-radicicol-3.33
Species: Homo sapiens
Database: Enrichr library LINCS L1000 Chem Pert
Set type: genes differentially expressed after treatment with a drug or compound
Resource: https://clue.io/

Up-regulated or higher (100):
- HCAR3 (hydroxycarboxylic acid receptor 3)
- NDNF (neuron derived neurotrophic factor)
- NCOA3 (nuclear receptor coactivator 3)
- ABHD4 (abhydrolase domain containing 4, N-acyl phospholipase B)
- ALAS1 (5'-aminolevulinate synthase 1)
- FGFR2 (fibroblast growth factor receptor 2)
- TDP2 (tyrosyl-DNA phosphodiesterase 2)
- AURKA (aurora kinase A)
- HERC5 (HECT and RLD domain containing E3 ubiquitin protein ligase 5)
- SAT1 (spermidine/spermine N1-acetyltransferase 1)
- GLDC (glycine decarboxylase)
- GPM6B (glycoprotein M6B)
- GARRE1 (granule associated Rac and RHOG effector 1)
- SFTPD (surfactant protein D)
- CES1 (carboxylesterase 1)
- TGFBR3 (transforming growth factor beta receptor 3)
- ACSL1 (acyl-CoA synthetase long chain family member 1)
- SPR (sepiapterin reductase)
- CCDC28A (coiled-coil domain containing 28A)
- KCNJ2 (potassium inwardly rectifying channel subfamily J member 2)
- DNAJB1 (DnaJ heat shock protein family (Hsp40) member B1)
- HPGD (15-hydroxyprostaglandin dehydrogenase)
- WFS1 (wolframin ER transmembrane glycoprotein)
- RBP4 (retinol binding protein 4)
- HECA (HECA ribonucleoprotein granule regulator)
- GLUL (glutamate-ammonia ligase)
- TXNRD1 (thioredoxin reductase 1)
- HSD17B11 (hydroxysteroid 17-beta dehydrogenase 11)
- CGA (glycoprotein hormones, alpha polypeptide)
- FAM117A (family with sequence similarity 117 member A)
- NME4 (NME/NM23 nucleoside diphosphate kinase 4)
- SLC7A11 (solute carrier family 7 member 11)
- UGDH (UDP-glucose 6-dehydrogenase)
- TRIM38 (tripartite motif containing 38)
- NEU1 (neuraminidase 1)
- AKR1B10 (aldo-keto reductase family 1 member B10)
- AKR1C1 (aldo-keto reductase family 1 member C1)
- AKR1C2 (aldo-keto reductase family 1 member C2)
- MAP2K6 (mitogen-activated protein kinase kinase 6)
- TTC39A (tetratricopeptide repeat domain 39A)
- DDIT4 (DNA damage inducible transcript 4)
- TBC1D15 (TBC1 domain family member 15)
- CHI3L1 (chitinase 3 like 1)
- PIR (pirin)
- BAZ2B (bromodomain adjacent to zinc finger domain 2B)
- NQO1 (NAD(P)H quinone dehydrogenase 1)
- HSP90AB1 (heat shock protein 90 alpha family class B member 1)
- ENPP2 (ectonucleotide pyrophosphatase/phosphodiesterase 2)
- HSPA1A (heat shock protein family A (Hsp70) member 1A)
- PIK3R3 (phosphoinositide-3-kinase regulatory subunit 3)
- AKR1C3 (aldo-keto reductase family 1 member C3)
- GATA3 (GATA binding protein 3)
- AKAP8L (A-kinase anchoring protein 8 like)
- UFM1 (ubiquitin fold modifier 1)
- SLC2A10 (solute carrier family 2 member 10)
- ADIRF (adipogenesis regulatory factor)
- ACSM3 (acyl-CoA synthetase medium chain family member 3)
- FOXO4 (forkhead box O4)
- ANXA10 (annexin A10)
- C1orf54 (chromosome 1 open reading frame 54)
- NPY1R (neuropeptide Y receptor Y1)
- HSPH1 (heat shock protein family H (Hsp110) member 1)
- CRABP1 (cellular retinoic acid binding protein 1)
- TSPAN13 (tetraspanin 13)
- YKT6 (YKT6 vesicular SNARE protein)
- PPARG (peroxisome proliferator activated receptor gamma)
- SPP1 (secreted phosphoprotein 1)
- SFTPA2 (surfactant protein A2)
- CASP7 (caspase 7)
- EPHX1 (epoxide hydrolase 1)
- GABARAPL1 (GABA type A receptor associated protein like 1)
- DLG5 (discs large MAGUK scaffold protein 5)
- SLC2A3 (solute carrier family 2 member 3)
- CDKN1A (cyclin dependent kinase inhibitor 1A)
- KLHL24 (kelch like family member 24)
- BRD2 (bromodomain containing 2)
- ZMYND8 (zinc finger MYND-type containing 8)
- RGS2 (regulator of G protein signaling 2)
- LRRC1 (leucine rich repeat containing 1)
- LAMP3 (lysosome associated membrane protein 3)
- WDR48 (WD repeat domain 48)
- HMOX1 (heme oxygenase 1)
- PLAAT3 (phospholipase A and acyltransferase 3)
- OBSL1 (obscurin like cytoskeletal adaptor 1)
- GPC1 (glypican 1)
- GYG2 (glycogenin 2)
- ZNF292 (zinc finger protein 292)
- MAOA (monoamine oxidase A)
- OSBPL9 (oxysterol binding protein like 9)
- SFTPC (surfactant protein C)
- HSPD1 (heat shock protein family D (Hsp60) member 1)
- SECISBP2L (SECIS binding protein 2 like)
- CASP6 (caspase 6)
- CENPE (centromere protein E)
- BBX (BBX high mobility group box domain containing)
- PRPF40A (pre-mRNA processing factor 40A)
- UBXN7 (UBX domain protein 7)
- SCGB2A2 (secretoglobin family 2A member 2)
- PAK4 (p21 (RAC1) activated kinase 4)
- SQSTM1 (sequestosome 1)

Down-regulated or lower (160):
TNFAIP3 SERPINE2 CCDC85B EGR3 EDNRA PHLDA1 FTSJ1 FN1 ELK3 KHDRBS3 PDLIM3 S100A2 PHLDA2 ACTN1 FAM216A SNAI2 TIPARP TGFBI MCL1 NT5E MTSS1 COL5A1 FOSL1 SAMD4A AHNAK2
PXMP2 DPYSL2 RBP1 GUCY1A1 CCL2 F3 C3 AXL BHLHE40 HBEGF EDN1 ID3 RRS1 THY1 CCN2 ANPEP PDLIM5 MMP2 CREB1 ARHGDIB MEIS1 AMDHD2 CALD1 PLN LIF
DUSP10 POLD4 PDGFC IKBKE PLAU JUN GGH OSBPL10 PLK2 LGALS2 BGN CYTH1 KLF6 GFPT2 LOXL1 INHBA PMEPA1 PDLIM2 APEX1 PLAGL1 NREP CFLAR SELL GLS CXCL14
AKAP12 AMIGO2 RSU1 PAM TP53I3 PCK2 PRSS2 CAPN2 BACE2 HACD1 INSIG1 MAFB ALDH1A3 MYC CCDC92 CD59 TUBB2A FOSB IGFBP3 THBS1 SERPINB2 EMP1 AHNAK LMCD1 CD24
IGHM KRT81 LBR L1CAM SCARB1 EGR1 GREM1 ASL KLF10 TAX1BP3 CDH2 TPM1 EREG CYP1B1 LGALS3 HES1 LOX MICAL2 KLF7 ALCAM JAG1 IER3 STK17A EPHA2 HOXB6
CCN1 CALML5 RIN2 TNC SERPINE1 LAPTM4B KRT23 NME1 ENC1 SOX9 OLFM4 NFKBIA KLF4 VCAN VEGFC PUS7 MOK RAB32 FLRT2 H1-0 CDC42EP3 PLAT MEIS2 CAST COMP
EPHB2 TM4SF1 MARCKS DUT IL32 CXCL12 ADGRG1 EGR2 DACT1 PAFAH1B3
